Organism: Homo sapiens
Source: Enrichr library LINCS L1000 Chem Pert
Set type: genes differentially expressed after treatment with a drug or compound
Resource: https://clue.io/

Up-regulated or higher (46):
FGG EIF1AY PHGDH TNFRSF10B DDX17 GOLGA8A SHMT2 SRC SLC7A11 MMP1 AKR1C1 IGFBP1 MEF2C WT1 DUSP6 KDM5D NNMT PCK2 EIF4EBP1 DDX3Y LOC100272216 SLC39A4 FGB MGLL TM4SF1
GOLGA8H LIMCH1 WFDC1 DDIT4 FABP1 HGD TGM2 RCN1 MICAL2 AKR1B10 ARHGEF2 AAK1 F2RL1 ASNS MTHFD2 NRGN PAEP AKR1C3 AGTR1 FGA KCNMA1

Down-regulated or lower (42):
- ADD3 (adducin 3)
- ADIRF (adipogenesis regulatory factor)
- BEX1 (brain expressed X-linked 1)
- BUB1 (BUB1 mitotic checkpoint serine/threonine kinase)
- CASP1 (caspase 1)
- CCNA2 (cyclin A2)
- CDK1 (cyclin dependent kinase 1)
- CDKN1B (cyclin dependent kinase inhibitor 1B)
- CDKN2C (cyclin dependent kinase inhibitor 2C)
- CILP (cartilage intermediate layer protein)
- CITED2 (Cbp/p300 interacting transactivator with ED-rich tail 2)
- COPS4 (COP9 signalosome subunit 4)
- CRABP2 (cellular retinoic acid binding protein 2)
- CSTA (cystatin A)
- DCPH1 (damage control phosphatase 1)
- DLD (dihydrolipoamide dehydrogenase)
- EMP1 (epithelial membrane protein 1)
- FABP5 (fatty acid binding protein 5)
- FEN1 (flap structure-specific endonuclease 1)
- GAL (galanin and GMAP prepropeptide)
- GJA1 (gap junction protein alpha 1)
- GLUL (glutamate-ammonia ligase)
- GTPBP8 (GTP binding protein 8)
- ID1 (inhibitor of DNA binding 1)
- ID3 (inhibitor of DNA binding 3)
- L1TD1 (LINE1 type transposase domain containing 1)
- LYZ (lysozyme)
- MATN2 (matrilin 2)
- MPO (myeloperoxidase)
- PBK (PDZ binding kinase)
- PLBD1 (phospholipase B domain containing 1)
- PRDX2 (peroxiredoxin 2)
- RAD23B (RAD23 nucleotide excision repair protein B)
- S100A7 (S100 calcium binding protein A7)
- S100A8 (S100 calcium binding protein A8)
- S100A9 (S100 calcium binding protein A9)
- SGCB (sarcoglycan beta)
- TMEM97 (transmembrane protein 97)
- TPSAB1 (tryptase alpha/beta 1)
- TXNDC9 (thioredoxin domain containing 9)
- VCAN (versican)
- XIST (X inactive specific transcript)

Gene set: LJP005 HEPG2 24H-CP466722-3.33
